Organism: Mus musculus
Source: Enrichr library RNAseq Automatic GEO Signatures Mouse
Set type: genes differentially expressed between conditions of a GEO RNA-seq study

Up-regulated or higher (250):
Il4ra, Sirpb1c, Il1rl1, Uty, Unc93b1, Sla, Ms4a4a, Cxcl1, Csf3r, Igkv16-104, Gapt, Sparc, Pf4, Tarm1, Sprr2b, Itgb2, Pdcd1lg2, Hbb-bs, Tnfsf14, Cyba, Pltp, Pla2g15, Slfn2, S100a9, Ms4a4d,
Inpp5d, Emilin2, Mcemp1, Csf2rb, Sirpd, Fcna, H2al1a, Laptm5, Ptges, Ccr3, C1qb, Csta3, Efhd2, Ccl9, Itm2c, AB124611, Ccr5, Zfp36, Lst1, Cd163, Rab3il1, Igkv12-44, Fgr, Ccl6, Prg4,
Gpr65, Ms4a7, Plekho1, Sting1, Mrc1, P2ry6, Svep1, Dpysl2, Ms4a6b, Ddx3y, Zyx, Fcer1g, Cfp, Izumo1r, Lgmn, Gm18445, Fos, Cmtm3, Pcdha4, Emp3, C1qc, Ly86, Adamts2, Arg1, Batf,
Serpinb1a, Fbln2, Gusb, Saa3, Mcpt8, Fcgr3, Tmprss11g, Ccl12, Chil4, Alox5ap, Folr2, Ifi211, Lgi2, Clec4a3, Grn, Bcat1, Serpine2, Crabp1, Dok2, Tspan32, Serping1, Mmp9, Dpep1, Pcsk5, Tyrobp,
Il20, Pdpn, Loxl3, Prune2, Ccl8, Cd209d, Ifitm1, Eif2s3y, Ggt5, Angptl4, Cd68, Ms4a4c, Fxyd5, Fcgr1, Mcpt2, Gm12693, Coro1a, Limd2, Grem2, Nckap1l, Mmp3, Cd248, Clec4a2, Ccl19-ps4, Lilra6,
Col5a2, Col3a1, Pgap6, C6, Lbp, Olfml2b, Clec10a, Mrc2, Adgre1, Pglyrp1, Rac2, RP24-560O24.2, Ddah1, Cbr2, Fibin, F13a1, Hcls1, Tmem176b, Ccl7, Itgb3, Rhoc, Ctsz, Ncf1, Ifi30, Saa1,
Cthrc1, Mmp23, Akr1b8, Lrrc25, Col5a1, Stab1, Fbln5, Col14a1, Cd37, Gm5150, U90926, Mmp19, Ms4a6d, Prss34, Tagap, Ctss, Ikbip, Wfdc17, Serpinf1, Myo1f, Sash3, Gmfg, Ly6a2, Spi1, Csf1r,
Prl2c3, Stom, Ccl2, Lcn2, Fcgr2b, Ndufa12-ps, Ahcyl, C4b, Tnfaip8l2, Dab2, Per1, Sirpb1b, Selplg, Itga5, Tfec, Clec4n, Gm12663, RP24-176A1.3, C1ra, Jaml, Alox15, Loxl1, Nrros, Col4a2, Tmem176a,
Pcolce, Mmp1a, Gm8210, Mcoln2, Ap2a2, Gpsm3, Ighv5-12, Socs3, Lcp1, Pyy, Hexa, Serpina3n, Sprr2i, Sprr2j-ps, Sirpa, Scarf2, Cotl1, Gm13841, Ifi205, Efemp2, C1qa, Cd52, Man2b1, Samhd1, Tspan4,
Sell, Eln, Ccr2, Lox, Trim30b, Fn1, Tinagl1, Gm10709, Ncf2, Rcn3, Gsta4, B4galt5, Lrrc17, Crispld2, St3gal4, Fes, Rassf2, Ms4a6c, Cebpe, C5ar1, Nxpe5, Wdr72, Fkbp10, Arhgap45, Glipr2

Down-regulated or lower (250):
9930012K11Rik, Abca12, AC109138.1, Acox3, Acsbg1, Adgra3, Ahnak2, Aif1l, Akr1c18, Akr1cl, Aloxe3, Ank, Ankdd1a, Ankrd35, Ano7, Ano8, Ano9, Anxa9, Appl2, Arap2, Arhgap32, Arhgap40, Arhgef37, Arhgef5, Arl4a,
Asah2, Atad2b, Atp10b, Atp7a, Bbox1, Bcl2l14, Bicdl1, Bmal1, C2cd2, Calm5, Camkk1, Camsap3, Capn15, Card14, Carns1, Casz1, Cbarp, Ccdc120, Ccl27a, Cdc42bpg, Celsr1, Ces1e, Cfap57, Cgn, Chmp4c,
Cldn23, Clic3, Col4a5, Cyp2b19, Dapl1, Dgkq, Dhcr7, Dkkl1, Dsg1a, Dsg2, Efna3, Egr3, Eif4a-ps4, Emp2, Entrep1, Eps8l1, Eps8l2, Eps8l3, Erbb3, Faah, Fam135a, Fam241b, Fcho1, Fhdc1, Flg2,
Fndc9, Frmpd1, Fut1, Fut2, Fzd10, Gabra4, Gal3st4, Gan, Gata3, Ggt6, Gjb5, GM10040, Gm10052, Gm10113, Gm11821, Gm11992, Gm12191, Gm14388, Gm14519, Gm26992, Gm28036, Gm28437, Gm45062, Gm6055, Gm6505,
Gm7696, Gm8116, Gm973, GM9864, Gng4, Gpam, Gpld1, Gprin2, Gramd4, Grhl1, Gse1, Gsta2, Guca2a, Hace1, Hdac11, Hebp2, Igfbp3, Il20rb, Il22ra1, Irs1, Itch, Itpkb, Itprid2, Jag2, Kcnj14,
Kctd15, Kdm6a, Krt15, Krt23, Krt77, Krt78, Krt80, Ldah, Ldhb, Lgr6, Lipm, Lipn, Lmo7, Lnx1, Ly6g6e, Map2, Map3k9, Marchf3, Mboat2, Mcc, Megf9, Mfsd6, Miga2, Mrgprb3, Mroh6,
Muc15, Mup-ps16, Myzap, Ndor1, Nlrp10, Nnat, Npnt, Nuak1, Nudt17, Oas1f, Ocln, Paip2b, Pak3, Paqr5, Paqr7, Pdzd2, Phyhip, Pla2g3, Plcxd2, Plekhn1, Plxna3, Pof1b, Pogk, Ppp1ccb, Prr32,
Psenen-ps, Ptges3-ps, Ptn, Ptpn13, Ptpn14, Ptprf, Pvalb, Ralgapb, Rapgefl1, Dsc1, Rec8, Rhbdl2, Ripor3, Rnf225, Rnf227, Robo1, Rora, Rps6ka6, S1pr5, Sack1b, Sbsn, Scd3, Scel, Sebox, Sema3e,
Septin5, Serpina12, Serpinb6e, Serpinb7, Serpinb8, Sh2d4a, Sh3gl2, Sh3rf2, Sipa1l3, Skint10, Skint3, Skint4, Skint6, Skint9, Slc16a9, Slc24a2, Slc46a2, Slc6a14, Smpd3, Sort1, Spag1, Spns2, Srcin1, Srpk1, Stox2,
Susd2, Syne2, Tenm4, Tesc, Tfap2b, Tgm5, Tincr, Tjp3, Tmem184a, Tmem45a, Tmprss11f, Tmprss13, Tnfrsf19, Tprg1, Ttc9, Tuft1, Usp34, Wdr13, Wdr31, Wdr47, Wfdc21, Xkrx, Zfp266, Zfp445, Zxda

Set: Genome-Wide Mrna Itch Skin GSE65686 1
Study: GSE65686
